Gene list: KCNE1
Species: Homo sapiens
Database: Enrichr library LINCS L1000 CRISPR KO Consensus Sigs
Set type: genes differentially expressed after knockdown, knockout, mutation or overexpression of the named gene
Resource: https://maayanlab.cloud/sigcom-lincs/#/Download

Up-regulated or higher (243):
ACAT2, ACOT13, ACP5, ADGRF5, ADGRG2, ADK, ADORA2B, ALDH3A2, ALG5, ALPL, ANGPT1, ANKRD49, ANOS1, ANXA10, AP1S2, ARMCX5, ARPC5, ASB13, ASNSD1, ATG5, ATP5F1C, BCAS3, BCL11A, CA9, CCDC85B,
CCK, CCL18, CCNA2, CCNB1IP1, CCNE2, CD1C, CD200, CD300A, CD48, CD52, CDCA4, CDH1, CDKN3, CETN2, CGRRF1, CHP1, CKS2, CLEC4A, CLEC7A, CNOT8, COL4A3, COMMD10, COMMD8, COPS4, COQ2,
COX16, CPVL, CTSH, CTSO, CUX2, CXCL9, CYB5R4, DBF4, DCK, DCXR, DDX3Y, DLGAP5, DMAC2L, DNASE1L3, E2F5, EAPP, EEF1E1, EIF1AY, ENC1, ENPP1, ENSA, ESD, EVI2A, EXOC5, FABP7,
FAM216A, FAM234B, FASTKD3, FERMT1, FGFR3, FUCA1, GEMIN2, GNG10, GSAP, GSTM3, GSTO1, GTPBP8, GUCY1A1, GUCY1B1, HACD1, HEBP1, HILPDA, HMGB1, HMGN4, HNMT, HPGD, HPRT1, HSPA14, ID1, ID3,
IFT52, IFT57, IGSF6, IL7, IMPA2, IPO5, ITGAE, ITGB3BP, JAG1, KDM5D, KLHL23, KRCC1, LGALS2, LIPT1, LSM6, LTA4H, LYPLA1, MAP2K6, MAPT, MARCKSL1, MAT2B, MCUR1, MDFIC, MEF2C, METTL18,
MIOS, MIS12, MRPL39, MRPL44, MRS2, MS4A1, NANOG, NCAPD3, NDUFB5, NDUFB6, NELL1, NFKBIE, NIT2, NOL11, NPM1, NPR3, NPY1R, NQO2, NR1D2, NREP, NRGN, NUDT11, NUDT21, NUP37, NUP54,
NVL, NXT1, OLFM1, OPN3, OXSM, PAICS, PAK1, PAK1IP1, PDK3, PDSS1, PEX2, PLAC8, PLEKHF2, PLN, PLPBP, PLS1, PLS3, PNO1, POLE2, POLE3, POSTN, POU5F1B, PPA2, PPID, PRIM1,
PRPF4, PRR7, PSMA3, PSMA4, PSMD10, PTER, PTPRO, PTTG1, RAB20, RAD23B, RBM3, RCN2, RGS10, RIDA, RIOX2, RMI1, RMND1, RPA3, RPS4Y1, RSL24D1, RXRA, RXYLT1, SATB2, SCGB1A1, SDHAF3,
SDHD, SELENOP, SEPHS1, SET, SFTPD, SHROOM2, SLC14A1, SLC15A2, SLC25A46, SLC27A2, SLC35A5, SLC3A1, SMAD5, SPA17, SPINK2, SRP72, STEAP1, STMN1, SUB1, TAF9B, TBC1D9, TBX2, TDP2, TFPI, THAP12,
TIPRL, TMEM126B, TMEM14B, TMEM38B, TMPO, TMSB15A, TMX1, TRAPPC4, TRDMT1, TSPAN6, TXNDC9, USP9Y, YME1L1, ZBTB18, ZNF124, ZNF184, ZNF589, ZNHIT3

Down-regulated or lower (244):
ABAT, ABCA8, ABHD4, ABLIM1, ACADVL, ACKR3, ACTN1, ADAMTS1, ADAMTS5, ADI1, ADM, AGT, AKAP12, AKAP8L, ALDH1A3, AMDHD2, ANKLE2, ANO1, APOA1, APOD, ARID4B, ASAP2, ASS1, ATF3, ATP9A,
AZGP1, B4GALT5, BAG3, BTG1, C1S, C3, CD55, CD81, CDH2, CDKN1A, CEBPB, CFB, CLCN7, CLU, COL14A1, COL15A1, COL16A1, COL4A1, COL4A2, CRISP3, CRISPLD2, CRYAB, CTSA, CUX1, CXCL1,
CXCL12, CXCL5, CXCL8, CYBA, DDX42, DEPTOR, DKK3, DLK1, DNAJB2, DNAJC6, DSP, DST, DYNC1H1, EIF5A, EPB41L3, F3, FADS3, FBLN2, FBLN5, FMOD, FOSL2, FOXJ3, FOXO1, GAB2, GADD45A,
GAREM1, GBP1, GOLGA8A, GOLGA8H, GRAMD2B, GRB7, GREM1, GRIA2, GRN, GSTP1, HBEGF, HEPH, HERC6, HLA-DRB1, HMOX1, HOXC6, HSPA1A, HSPA2, HSPB1, IER3, IFI27, IFI35, IFI44, IFI44L, IFI6,
IFIH1, IFIT1, IFIT3, IFITM1, IFITM3, IGF2R, IGFBP2, IGFBP5, IGFBP6, IL6, INHBA, INPP4B, INPPL1, IRF7, IRF9, IRS2, ISG15, ISG20, ISLR, ITGA5, ITGB4, JUNB, KANK1, KCNH2, KLF6,
KLK10, KLK11, KLK5, KRT14, KRT7, LAMA2, LAMP1, LCN2, LGALS1, LGALS3BP, LIMK2, LSM5, LTBP3, MACF1, MAF, MATN2, MCAM, MDK, MFAP5, MGLL, MINK1, MMP3, MSLN, MT1M, MT1X,
MTUS1, MVP, MX1, MX2, NCAM1, NDRG4, NDUFV1, NKG7, NRCAM, OAS2, OAS3, OPTN, OSBPL2, OSR2, OXTR, P4HA2, PARP12, PBXIP1, PDLIM4, PDXDC1, PDZD2, PDZK1IP1, PDZRN3, PEG10, PENK,
PFKFB3, PILRB, PLK2, PLOD3, POLD4, POR, PPFIA1, PRAME, PRKCA, PSAP, PTHLH, PXDN, QPRT, RB1, RBMS1, RBP1, RCAN1, REG3A, RELB, ROBO1, RRBP1, RSAD2, SAMD9, SCG5, SCGB2A2,
SERPINB2, SERPING1, SFRP1, SGCE, SMAD3, SMC1A, SOBP, SPOCK1, SPON2, SPRED2, SQSTM1, STC1, STX16, SYNM, TAC1, TCN1, TENT5A, TF, TFF1, TFF3, TFPI2, TGFBR3, TIMP1, TIPARP, TLE4,
TMCC1, TNFAIP3, TNFRSF10B, TNXB, TPD52L1, TPP1, TRIM29, TUBA4A, UBA1, UBR4, UCP2, USP11, USP18, VGLL4, VWF, WDTC1, WNT5A, ZHX2, ZIC1
